Organism: Homo sapiens
Source: DSigDB
Evidence: expression signature from Connectivity Map microarrays

Down in HL60 cells (1):
- LINC00273 (long independently transcribed non-coding RNA 273)

Down in MCF7 cells (2):
EIF5A ATXN7L3B

Down in PC3 cells (66):
ZNF264, ENC1, SLC35A3, ZC3H7B, ZMYM2, CHD4, EFNB2, MYO10, ZNF91, CCDC88A, GOLIM4, MAP1B, DSC2, MOB1A, TBL1X, SLC25A36, SMG1, UBN1, ELOA, STRN3, MYH10, KMT2A, EEA1, GUSBP9, SPEN,
SPAG9, XRCC2, DICER1, MAP4, ILF3, NFAT5, MET, PPFIBP1, PKN2, GTF2H3, ZFR, SLC23A2, GNL3L, ASAP1-IT1, TGIF2, DDX17, LOC100653061, ZNF652, SEC14L1, CASP2, SMARCC1, BLTP2, DCAF16, MED18, SMAD5,
GATC, GINS4, GUSBP3, SPIN1, TMPO, USP12, WNK1, SRSF6, CENPI, DHX9, ZNF721, IL6ST, PPP1R10, ATXN7L3B, LINC00273, CDC42BPA

Up in PC3 cells (4):
CCNG2, PXN, YWHAE, FKBP1A

Compound: pempidine
